# Genes Up-Regulated In Expression In Cerebellum Of 4 Wk SCA1 Spinocerebellar Ataxia 1 Mice GSE2867

Organism: Mus musculus
Source: Enrichr library HDSigDB Mouse 2021
Set type: gene signatures collected for Huntington's disease research
Resource: https://www.hdinhd.org/

Genes (10):
Aif1l, Ergic1, F2r, Hoxb2, Htr2c, Mc2r, Nfya, Ssr1, Sst, Syp

Study: GSE2867
